Gene set: Defactinib
Species: Homo sapiens
Database: Enrichr library Proteomics Drug Atlas 2023
Set type: proteins whose abundance changes after treatment with a compound
Resource: https://www.nature.com/articles/s41587-022-01539-0

Up-regulated or higher (144):
ATP6V1F POLD2 SUGCT CORO2B PLAUR TYK2 FBXL6 ACOX1 ENTPD7 AKAP6 ZNF14 PTOV1 MEGF8 COL13A1 FAM133A ZNF175 CASKIN1 DHRS11 SF3B5 SEZ6L2 HAUS1 TMEM160 SHC4 ZNF428 TESC
CLK4 KRAS MGLL SRP14 KGD4 SLC1A4 NFYB ASIC1 B2M METAP2 VARS2 BCAR3 ARL15 ENTPD2 GAS6 CNOT8 ITGB4 FGD1 KMT2B SGTB S100A14 SLC7A11 TMBIM6 ZNF483 CDC37
XTBD1 PSPH PNPO WIZ CPEB3 FBXL8 TSPAN4 TACSTD2 TSTD1 RBBP4 YBX3 CLK3 HNRNPR PHGDH TWSG1 MBOAT2 ZNHIT6 MTHFD2 MAPKAPK3 KAT6B EFNB2 TECR CLIP4 GATA6 GPT2
HRAS SELENOW IGF1R GPRC5A SYTL3 TTC14 HIF1A EWSR1 HNRNPU PAFAH1B2 PTPRD TIFA ICAM5 RPL37 HOXB4 AREG PSAT1 NHP2 SPIN1 CLIC4 TRIR HKDC1 EIF4EBP2 SPAG17 ZC4H2
PTPRF ASNS NHSL1 LYPLA1 RIOK3 CD320 HOXB9 COASY SETD6 CCNE1 RBFA CHST3 BLOC1S2 FOXRED2 CFAP410 KLHDC10 CLK2 GON7 PIP TOMM5 TTC7A ZC3H12C IGFBP5 VPS37A NCKIPSD
BRCC3 CCNE2 FUS NIPA1 DLG3 YBEY RHBDD1 EIF1AY RBMX2 SLC7A1 HSD11B2 AADAT GRB10 GPR180 CLK1 LRP4 AP1G2 ACTR1B UBXN8

Down-regulated or lower (144):
- ABCC3 (ATP binding cassette subfamily C member 3)
- ZNF385B (zinc finger protein 385B)
- MYADM (myeloid associated differentiation marker)
- CAVIN2 (caveolae associated protein 2)
- MAML1 (mastermind like transcriptional coactivator 1)
- FEM1A (fem-1 homolog A)
- CRIM1 (cysteine rich transmembrane BMP regulator 1)
- TUSC2 (tumor suppressor 2, mitochondrial calcium regulator)
- NDRG2 (NDRG family member 2)
- PTBP1 (polypyrimidine tract binding protein 1)
- ARHGEF39 (Rho guanine nucleotide exchange factor 39)
- TRIM35 (tripartite motif containing 35)
- MRPL51 (mitochondrial ribosomal protein L51)
- TNFSF9 (TNF superfamily member 9)
- QTGAL (queuosine-tRNA galactosyltransferase)
- RBM23 (RNA binding motif protein 23)
- TYSND1 (trypsin like peroxisomal matrix peptidase 1)
- R3HDM2 (R3H domain containing 2)
- CETN1 (centrin 1)
- DBNL (drebrin like)
- TMEM242 (transmembrane protein 242)
- HPD (4-hydroxyphenylpyruvate dioxygenase)
- CMC4 (C-X9-C motif containing 4)
- ZNF507 (zinc finger protein 507)
- GPANK1 (G-patch domain and ankyrin repeats 1)
- ATXN7L3 (ataxin 7 like 3)
- DNAH12 (dynein axonemal heavy chain 12)
- TBCEL (tubulin folding cofactor E like)
- CTHRC1 (collagen triple helix repeat containing 1)
- TRIM23 (tripartite motif containing 23)
- CAV2 (caveolin 2)
- RAB37 (RAB37, member RAS oncogene family)
- BAHCC1 (BAH domain and coiled-coil containing 1)
- MOCS3 (molybdenum cofactor synthesis 3)
- ZNF414 (zinc finger protein 414)
- NME4 (NME/NM23 nucleoside diphosphate kinase 4)
- TPCN1 (two pore segment channel 1)
- RBX1 (ring-box 1)
- TSC22D2 (TSC22 domain family member 2)
- PLEKHF1 (pleckstrin homology and FYVE domain containing 1)
- PLGRKT (plasminogen receptor with a C-terminal lysine)
- ALDH8A1 (aldehyde dehydrogenase 8 family member A1)
- NEU1 (neuraminidase 1)
- ALDH3B1 (aldehyde dehydrogenase 3 family member B1)
- NAP1L1 (nucleosome assembly protein 1 like 1)
- ADAMTS7 (ADAM metallopeptidase with thrombospondin type 1 motif 7)
- NFE2L1 (NFE2 like bZIP transcription factor 1)
- CRBN (cereblon)
- GPATCH3 (G-patch domain containing 3)
- ZKSCAN3 (zinc finger with KRAB and SCAN domains 3)
- ALDH1L2 (aldehyde dehydrogenase 1 family member L2)
- NR4A1 (nuclear receptor subfamily 4 group A member 1)
- FGFBP1 (fibroblast growth factor binding protein 1)
- CBLC (Cbl proto-oncogene C)
- SEMA3C (semaphorin 3C)
- SBNO2 (strawberry notch homolog 2)
- ZNF440 (zinc finger protein 440)
- MTRES1 (mitochondrial transcription rescue factor 1)
- NRIP1 (nuclear receptor interacting protein 1)
- SARDH (sarcosine dehydrogenase)
- PRAF2 (PRA1 domain family member 2)
- PIGH (phosphatidylinositol glycan anchor biosynthesis class H)
- CA3 (carbonic anhydrase 3)
- KCTD18 (potassium channel tetramerization domain containing 18)
- RAB28 (RAB28, member RAS oncogene family)
- PAH (phenylalanine hydroxylase)
- CLU (clusterin)
- ZNF646 (zinc finger protein 646)
- PIGO (phosphatidylinositol glycan anchor biosynthesis class O)
- CBR1 (carbonyl reductase 1)
- DNAJB5 (DnaJ heat shock protein family (Hsp40) member B5)
- ANKLE2 (ankyrin repeat and LEM domain containing 2)
- PRELID1 (PRELI domain containing 1)
- MARVELD2 (MARVEL domain containing 2)
- SPRED2 (sprouty related EVH1 domain containing 2)
- ALDOB (aldolase, fructose-bisphosphate B)
- ANAPC16 (anaphase promoting complex subunit 16)
- ADAM21 (ADAM metallopeptidase domain 21)
- NOL3 (nucleolar protein 3)
- FUNDC1 (FUN14 domain containing 1)
- EPN3 (epsin 3)
- OSBPL1A (oxysterol binding protein like 1A)
- B3GALT6 (beta-1,3-galactosyltransferase 6)
- SLC25A38 (solute carrier family 25 member 38)
- PGAP1 (post-GPI attachment to proteins inositol deacylase 1)
- ACD (ACD shelterin complex subunit and telomerase recruitment factor)
- TMEM184A (transmembrane protein 184A)
- SZT2 (SZT2 subunit of KICSTOR complex)
- LRRFIP1 (LRR binding FLII interacting protein 1)
- TMCO6 (transmembrane and coiled-coil domains 6)
- BHMT (betaine--homocysteine S-methyltransferase)
- SPRYD4 (SPRY domain containing 4)
- ZNF362 (zinc finger protein 362)
- PPP1R10 (protein phosphatase 1 regulatory subunit 10)
- PCGF1 (polycomb group ring finger 1)
- ZNF263 (zinc finger protein 263)
- DMWD (DM1 locus, WD repeat containing)
- ALDH1L1 (aldehyde dehydrogenase 1 family member L1)
- DGKD (diacylglycerol kinase delta)
- ATN1 (atrophin 1)
- CST6 (cystatin E/M)
- ETAA1 (ETAA1 activator of ATR kinase)
- TBX3 (T-box transcription factor 3)
- MGRN1 (mahogunin ring finger 1)
- COQ5 (coenzyme Q5, methyltransferase)
- CUEDC2 (CUE domain containing 2)
- TBCK (TBC1 domain containing kinase)
- NABP1 (nucleic acid binding protein 1)
- HSPA8 (heat shock protein family A (Hsp70) member 8)
- FGB (fibrinogen beta chain)
- MMACHC (metabolism of cobalamin associated C)
- PTP4A1 (protein tyrosine phosphatase 4A1)
- TRPT1 (tRNA phosphotransferase 1)
- D2HGDH (D-2-hydroxyglutarate dehydrogenase)
- FDFT1 (farnesyl-diphosphate farnesyltransferase 1)
- COL18A1 (collagen type XVIII alpha 1 chain)
- LTBP3 (latent transforming growth factor beta binding protein 3)
- GEM (GTP binding protein overexpressed in skeletal muscle)
- ERVK3-1 (endogenous retrovirus group K3 member 1)
- LPIN3 (lipin 3)
- USP40 (ubiquitin specific peptidase 40)
- NAGA (alpha-N-acetylgalactosaminidase)
- ZFP36 (ZFP36 zinc finger CCCH-type)
- PBXIP1 (PBX homeobox interacting protein 1)
- FAM3A (FAM3 metabolism regulating signaling molecule A)
- LIFR (LIF receptor subunit alpha)
- DNAJC30 (DnaJ heat shock protein family (Hsp40) member C30)
- AZIN1 (antizyme inhibitor 1)
- HACD1 (3-hydroxyacyl-CoA dehydratase 1)
- TNKS2 (tankyrase 2)
- CCDC71 (coiled-coil domain containing 71)
- PTBP2 (polypyrimidine tract binding protein 2)
- ZNF608 (zinc finger protein 608)
- USP27X (ubiquitin specific peptidase 27 X-linked)
- ARHGAP19 (Rho GTPase activating protein 19)
- ZSCAN26 (zinc finger and SCAN domain containing 26)
- PCSK5 (proprotein convertase subtilisin/kexin type 5)
- RTL8C (retrotransposon Gag like 8C)
- ENTPD5 (ectonucleoside triphosphate diphosphohydrolase 5)
- NAIF1 (nuclear apoptosis inducing factor 1)
- ZNF777 (zinc finger protein 777)
- TP53 (tumor protein p53)
- CPEB2 (cytoplasmic polyadenylation element binding protein 2)
- PER1 (period circadian regulator 1)
